Gene list: CPC002 VCAP 6H-megestrol acetate-10.0
Species: Homo sapiens
Database: Enrichr library LINCS L1000 Chem Pert
Set type: genes differentially expressed after treatment with a drug or compound
Resource: https://clue.io/

Up-regulated or higher (36):
ABCF2 ADAP1 ADH5 ALDH1A2 AMDHD2 ARHGAP28 ATP2B1 BATF BCR BIRC3 CA14 CCDC144A CTSZ DSG2 EDA EHD2 EPS15 HAX1 HBB IGHM IL16 ISG20L2 ITGA2B JPT2 KDM4A
KIF17 KRT5 LGI1 NEMP1 NRXN2 PLPBP PPP1CA SORBS3 TBC1D1 TNFRSF9 VPS26C

Down-regulated or lower (23):
ACADL, AKT1, ARG2, ATP7A, C6orf62, CASP10, CD80, CDKN2D, CHMP6, DERA, DUSP4, FBLN5, HES1, ICAM3, MYDGF, RBM6, RECK, SEC22B, SMARCA4, SMNDC1, TCEA2, WASHC3, ZNF862
